# dexpanthenol-1802

Organism: Homo sapiens
Source: Harmonizome dataset CMAP Signatures of Differentially Expressed Genes for Small Molecules
Set type: small molecule perturbation
Association: gene-small molecule associations by differential expression of gene following small molecule perturbation
Measurement: gene expression by microarray

Increased expression (99):
ANOS1 AP1S1 AP3B1 APOE ARFIP1 ASPH BAHCC1 BBS4 BNC1 CAPN2 CD70 CENPO CHD1L CLN8 COBLL1 CPD CREB1 CSTF3 CUL4A CYP2R1 DBT DDX3X DOK4 E2F5 ECE1
ENTPD5 EPHB2 ERN2 EYA4 FDX1 FEM1C FKBP10 FMR1 G3BP1 GLRX GNAS GPR137 HOOK1 HSD17B8 IL1RAP IPPK KIAA0319L LMAN1 MARS1 MBTPS2 MCM4 MED18 MTAP MVK MYL4
NFIB NNT NOTCH2 NUDT11 ORC4 PALMD PCNX1 PDLIM5 PEX11A PHACTR4 PHF7 PML PRR15L PSAT1 PSD3 PTPN11 PXMP4 RNPEPL1 RPAP2 RPH3AL SCAPER SCNN1B SETD6 SGPP1 SIDT2
SIRPA SLC25A44 SLC48A1 SLC4A4 SMARCA5 SMC1A SPTAN1 SS18 SULT1A2 SYNE3 TCF4 TIMM17B TNFRSF10B TPD52L1 TUSC2 UBOX5 UBQLN4 UTRN WRAP53 YPEL1 ZER1 ZFP30 ZNF609 ZNF710

Decreased expression (99):
FAM50B, TSC22D4, ABITRAM, RIN1, LZTR1, BDNF, APBB1, SNHG20, MON1B, MYL5, MANBA, MANSC1, MRPS34, VCPIP1, LIMS2, BTBD2, STX1A, ZSCAN16, FKBPL, DYNC2LI1, TMUB2, ALG12, EIF4ENIF1, B4GALT2, SEC61A2,
FAM53B, YEATS2, RUSC2, SMA4, TRMT2A, MAGEA3, TGS1, SLC2A8, CMKLR2, ARHGEF16, FOXC1, RIGI, DENND4B, ATP8B2, TCTN1, BICRA, MAPK12, CHMP6, MAP3K6, SYT17, C8ORF60, TNRC6B, TRPC4AP, SIRT2, FUZ,
CHKB, ARF5, TUBG2, DYNC2H1, CNIH3, PTTG3P, MMACHC, MRPL52, DHRS9, SLC38A12, FPGS, DDX54, PEX13, CLN6, ZC3H12A, MCMBP, SND1-IT1, PCOLCE, SLC22A5, MEIS3P1, DNAL4, ARHGEF6, INF2, NALF1, NR1H3,
ACTG2, TGFBR3, TMEM242, RARS1, RELB, CCDC69, JAM3, PLEKHB1, NOL6, OR7E47P, SLC25A28, ACADS, COPS7B, MX1, CTDP1, SIGLEC15, RAD54L2, DMBT1, C1QTNF1, SNX15, DHRS11, DNAJB2, AKR1B1, ZNF232
